Organism: Homo sapiens
Source: Harmonizome dataset CM4AI KOLF21J CRISPRi Gene Perturbation Atlas
Set type: gene perturbation
Association: gene-gene perturbation associations by differential expression of gene A following perturbation of gene B
Measurement: gene expression by RNA-seq

Increased expression (258):
HCRTR1 C19orf67 SHCBP1L ARSF TRIM74 F8A3 PTGFR UBE2U CXCL2 POSTN HAS1 BATF FOLR3 BTC BTLA PKP1 PNMA5 MRPL53 CCL5 LMO1 FFAR4 BMP8B TYRP1 RPL34 HCST
SERPINF2 SPACA5 OIT3 PRR22 HARBI1 KIAA1755 TECTB SCIN FCGR3B VPREB3 ANXA8 CPLX3 MYO16 KCNE2 TRDN ACVRL1 C8orf74 SPDYE11 GMNC MISP SPMIP9 BMP2 SLC39A12 CASR SPATA31H1
VN1R1 ADGRG7 C9orf43 RSPH4A CYP2C9 RPL28 OR1C1 MIOX TBX10 GDF9 PNLIPRP3 PCDHGA9 C3orf85 LITAFD GLYATL1B STPG3 H2BC3 JAML ANGPTL8 STING1 SPATS1 PTH1R LRRC73 PLEK2 C9
ERAS CFHR1 GPR75 TMPRSS11D FGD2 IYD DUXA GNLY IL22RA1 PRICKLE4 PCDHA7 IRF5 RGS21 SBSN NPFF SLC12A3 APOBEC1 OR2A12 OR2AT4 CLIP4 DSG1 IRF8 TXNDC8 KRT3 MAP3K19
TDRD10 LAIR1 PKDREJ COX6A2 DRD2 VWA3A DNTT DHH SCML4 CYP2A6 CTAGE1 NIM1K SOWAHA SLC13A2 BTNL3 ARR3 HHATL OR2V2 CXCR6 PLA1A TIPE2 RGCC MOG CLEC1A RIBC1
GPR150 CXorf58 PLA2G5 TTC24 FOXS1 MSMB TMPPE PSG9 NCR3 EGR2 TTC16 PRPH PTPN20 SPEF1 ZC3H12B KCNA2 CLEC9A NOBOX TRHR TFAP2A IL12A FZD1 CCDC166 OR13A1 MAEL
C9orf57 MAPK11 TECRL TBC1D28 SLITRK6 CSF3R DCSTAMP OR3A1 ZP1 PHOSPHO1 TEX38 TTBK1 HS3ST6 SMIM22 PCDHB16 LINGO3 NRG2 CCBE1 TLR3 CISD2 CDRT4 KYAT1 IL15RA CCDC73 IKZF1
DUSP10 CA12 TRMT112 CD46 PABIR1 IL11RA SRPRA RIOX2 ADK C4orf50 PCDHGA2 SERPINB8 MRM1 EMC7 LIF ST8SIA4 NLRP1 C1QTNF1 CFAP54 LEF1 BCAS3 RASL11A ARGFX ABTB1 ENTPD3
FPR3 TMEM191C HSD17B2 RBM17 TSPYL4 PIP4K2B TMEM52 MIF PEX11B WDPCP C22orf39 TAB1 IPO13 POLE3 TUBA8 CHMP3 COL25A1 SNX3 ALDH3A2 LPCAT2 COCH TSTD1 PKN1 RPS8 PARD6B
CSNK2A2 TMEM258 EHD1 NACC1 PALM TMEM116 CFL1 ATP2A2 TPM2 AAMP ABI2 DPP10 TRAF5 EP400 RAB3IP TRAF4 RPS28 ATG2A ZNF276 PASK SAMTOR EI24 ATP5ME PP2D1 TLL2
PSMB10 RPLP1 PHKA1 RPL11 RHOV CDK8 RASGRF2 TP53I13

Decreased expression (130):
- PODNL1 (podocan like 1)
- MYOT (myotilin)
- KPNA7 (karyopherin subunit alpha 7)
- KCNC2 (potassium voltage-gated channel subfamily C member 2)
- STAB2 (stabilin 2)
- CCT6B (chaperonin containing TCP1 subunit 6B)
- SMCR8 (SMCR8-C9orf72 complex subunit)
- RNF222 (ring finger protein 222)
- RGS11 (regulator of G protein signaling 11)
- OR56A3 (olfactory receptor family 56 subfamily A member 3)
- EXTL1 (exostosin like glycosyltransferase 1)
- SAMD11 (sterile alpha motif domain containing 11)
- CYP4Z1 (cytochrome P450 family 4 subfamily Z member 1)
- SPNS2 (SPNS lysolipid transporter 2, sphingosine-1-phosphate)
- KCNIP3 (potassium voltage-gated channel interacting protein 3)
- CFAP99 (cilia and flagella associated protein 99)
- PRDM1 (PR/SET domain 1)
- IL31RA (interleukin 31 receptor A)
- EXOC3 (exocyst complex component 3)
- NPIPA7 (nuclear pore complex interacting protein family member A7)
- EBI3 (Epstein-Barr virus induced 3)
- PITX2 (paired like homeodomain 2)
- PLEKHO1 (pleckstrin homology domain containing O1)
- NR1I3 (nuclear receptor subfamily 1 group I member 3)
- KIRREL2 (kirre like nephrin family adhesion molecule 2)
- AGBL1 (AGBL carboxypeptidase 1)
- TRIM73 (tripartite motif containing 73)
- KIAA1586 (KIAA1586)
- HGF (hepatocyte growth factor)
- CFAP126 (cilia and flagella associated protein 126)
- RIBC2 (RIB43A domain with coiled-coils 2)
- PTPN22 (protein tyrosine phosphatase non-receptor type 22)
- CTXN2 (cortexin 2)
- SPOCD1 (SPOC domain containing 1)
- CHST13 (carbohydrate sulfotransferase 13)
- PON3 (paraoxonase 3)
- HSD11B1 (hydroxysteroid 11-beta dehydrogenase 1)
- C19orf85 (chromosome 19 open reading frame 85)
- CDNF (cerebral dopamine neurotrophic factor)
- OR2F1 (olfactory receptor family 2 subfamily F member 1)
- RASGRP3 (RAS guanyl releasing protein 3)
- DRD3 (dopamine receptor D3)
- OR52N2 (olfactory receptor family 52 subfamily N member 2)
- NME5 (NME/NM23 family member 5)
- CLRN1 (clarin 1)
- SYBU (syntabulin)
- RHCG (Rh family C glycoprotein)
- ARHGAP40 (Rho GTPase activating protein 40)
- PNLIPRP2 (pancreatic lipase related protein 2 (gene/pseudogene))
- NFATC2 (nuclear factor of activated T cells 2)
- NENF (neudesin neurotrophic factor)
- CACNB3 (calcium voltage-gated channel auxiliary subunit beta 3)
- KIF3B (kinesin family member 3B)
- APC2 (APC regulator of Wnt signaling pathway 2)
- MAPKAP1 (MAPK associated protein 1)
- GSTM2 (glutathione S-transferase mu 2)
- KLK10 (kallikrein related peptidase 10)
- BAHD1 (bromo adjacent homology domain containing 1)
- GXYLT1 (glucoside xylosyltransferase 1)
- MOSPD1 (motile sperm domain containing 1)
- VKORC1L1 (vitamin K epoxide reductase complex subunit 1L1)
- RALYL (RALY RNA binding protein like)
- LMNA (lamin A/C)
- TNC (tenascin C)
- HSD17B3 (hydroxysteroid 17-beta dehydrogenase 3)
- CNIH2 (cornichon family AMPA receptor auxiliary protein 2)
- ID4 (inhibitor of DNA binding 4)
- ZNF185 (zinc finger protein 185 with LIM domain)
- MATN2 (matrilin 2)
- TBC1D7-LOC100130357 (TBC1D7-LOC100130357 readthrough)
- CPT1B (carnitine palmitoyltransferase 1B)
- STXBP2 (syntaxin binding protein 2)
- ADAMTSL3 (ADAMTS like 3)
- WSCD2 (WSC domain sialate O sulfotransferase 2)
- MYBPC1 (myosin binding protein C1)
- CCDC152 (coiled-coil domain containing 152)
- STAR (steroidogenic acute regulatory protein)
- SLC25A53 (solute carrier family 25 member 53)
- SMARCC1 (SWI/SNF related BAF chromatin remodeling complex subunit C1)
- ZNF582 (zinc finger protein 582)
- MTLN (mitoregulin)
- SCARF1 (scavenger receptor class F member 1)
- ANGPTL4 (angiopoietin like 4)
- NPIPA6 (nuclear pore complex interacting protein family, member A6)
- CPNE3 (copine 3)
- RAPGEF3 (Rap guanine nucleotide exchange factor 3)
- POM121 (POM121 transmembrane nucleoporin)
- TNN (tenascin N)
- C2CD2L (C2CD2 like)
- ZFAND3 (zinc finger AN1-type containing 3)
- NFIB (nuclear factor I B)
- SMIM20 (small integral membrane protein 20)
- PPIB (peptidylprolyl isomerase B)
- C10orf143 (chromosome 10 open reading frame 143)
- TOMM40 (translocase of outer mitochondrial membrane 40)
- SLC25A21 (solute carrier family 25 member 21)
- BTBD8 (BTB domain containing 8)
- CLCN6 (Cl-/H+ antiporter 6)
- FOXJ1 (forkhead box J1)
- CFAP221 (cilia and flagella associated protein 221)
- NAPA (NSF attachment protein alpha)
- CYP2C8 (cytochrome P450 family 2 subfamily C member 8)
- EFHB (EF-hand domain family member B)
- LCLAT1 (lysocardiolipin acyltransferase 1)
- POFUT4 (protein O-fucosyltransferase 4)
- IMP3 (IMP U3 small nucleolar ribonucleoprotein 3)
- MUS81 (MUS81 structure-specific endonuclease subunit)
- FAM131A (family with sequence similarity 131 member A)
- GMPS (guanosine monophosphate synthase)
- IL20RB (interleukin 20 receptor subunit beta)
- MT1E (metallothionein 1E)
- RASAL2 (RAS protein activator like 2)
- PCDH7 (protocadherin 7)
- CBL (Cbl proto-oncogene)
- HMGCS1 (3-hydroxy-3-methylglutaryl-CoA synthase 1)
- C17orf75 (chromosome 17 open reading frame 75)
- RALGPS1 (Ral GEF with PH domain and SH3 binding motif 1)
- MTHFD2 (methylenetetrahydrofolate dehydrogenase (NADP+ dependent) 2, methenyltetrahydrofolate cyclohydrolase)
- MAP3K21 (mitogen-activated protein kinase kinase kinase 21)
- C17orf58 (chromosome 17 open reading frame 58)
- UBAP1 (ubiquitin associated protein 1)
- OCLN (occludin)
- GDPD5 (glycerophosphodiester phosphodiesterase domain containing 5)
- NCK2 (NCK adaptor protein 2)
- CYTL1 (cytokine like 1)
- CSTF2T (cleavage stimulation factor subunit 2 tau variant)
- MMP23B (matrix metallopeptidase 23B)
- FOXP4 (forkhead box P4)
- EID1 (EP300 interacting inhibitor of differentiation 1)
- ZNF195 (zinc finger protein 195)

Set: CHD7
chromodomain helicase DNA binding protein 7. This gene encodes a protein that contains several helicase family domains. Mutations in this gene have been found in some patients with the CHARGE syndrome. [provided by RefSeq, Jul 2008] (NCBI Entrez Gene Database, 55636)
